Organism: Homo sapiens
Source: Enrichr library LINCS L1000 Chem Pert
Set type: genes differentially expressed after treatment with a drug or compound
Resource: https://clue.io/

Up-regulated or higher (27):
- ABL1 (ABL proto-oncogene 1, non-receptor tyrosine kinase)
- ACTB (actin beta)
- ADA (adenosine deaminase)
- ADAMTS2 (ADAM metallopeptidase with thrombospondin type 1 motif 2)
- ADH5 (alcohol dehydrogenase 5 (class III), chi polypeptide)
- AK2 (adenylate kinase 2)
- ARHGAP28 (Rho GTPase activating protein 28)
- BATF (basic leucine zipper ATF-like transcription factor)
- C5 (complement C5)
- CA12 (carbonic anhydrase 12)
- CACYBP (calcyclin binding protein)
- CAPN9 (calpain 9)
- CBFA2T2 (CBFA2/RUNX1 partner transcriptional co-repressor 2)
- CFAP45 (cilia and flagella associated protein 45)
- CLCN7 (Cl-/H+ antiporter 7)
- CLPX (caseinolytic mitochondrial matrix peptidase chaperone subunit X)
- CYP2R1 (cytochrome P450 family 2 subfamily R member 1)
- DLGAP4 (DLG associated protein 4)
- DOCK9 (dedicator of cytokinesis 9)
- DSG2 (desmoglein 2)
- FCER1G (Fc epsilon receptor Ig)
- FN1 (fibronectin 1)
- JPT2 (Jupiter microtubule associated homolog 2)
- NAXD (NAD(P)HX dehydratase)
- NOTCH1 (notch receptor 1)
- PSG3 (pregnancy specific beta-1-glycoprotein 3)
- VAV3 (vav guanine nucleotide exchange factor 3)

Down-regulated or lower (12):
- ASMT (acetylserotonin O-methyltransferase)
- ELK4 (ETS transcription factor ELK4)
- ITGBL1 (integrin subunit beta like 1)
- RFC2 (replication factor C subunit 2)
- ARPP19 (cAMP regulated phosphoprotein 19)
- CACNA1I (calcium voltage-gated channel subunit alpha1 I)
- AURKA (aurora kinase A)
- ARL6IP1 (ARL6 interacting reticulophagy regulator 1)
- DSP (desmoplakin)
- ALPG (alkaline phosphatase, germ cell)
- FEZ2 (fasciculation and elongation protein zeta 2)
- GAP43 (growth associated protein 43)

Set: CPC016 HT29 6H-triflupromazine hydrochloride-10.0
